Organism: Homo sapiens
Source: Harmonizome dataset Carcinogenome Chemical Perturbation Carcinogenicity Signatures
Set type: small molecule perturbation
Association: gene-small molecule perturbation associations by differential expression of gene following small molecule perturbation
Measurement: gene expression by L1000 assay

Increased expression (58):
INPP1, INPP4B, ZNF589, ADGRE5, ZFP36, JADE2, MTHFD2, MTERF3, RPS6KA1, LOC122526780, STK10, MYLK, ABHD4, PCK2, CDC45, CTSL, CASC3, CCL2, MVP, ANKRD10, AARS1, RFNG, PPARG, TRIB3, EIF4EBP1,
HLA-DMA, PFKL, SLC75A1, CYCS, CSK, RAP1GAP, FOXO4, MAP7, PHGDH, TXNRD1, SQOR, CHMP6, SIK2, KEAP1, NNT, CXCL2, CYB561, PHKA1, NISCH, ZW10, FOXA2, LPAR2, FBXO7, MINDY1, MBNL2,
NOSIP, GPATCH8, STAT5A, DNAJB2, PLS1, AGAP1, RCBTB1, IGF2R

Decreased expression (46):
- KDM3A (lysine demethylase 3A)
- LDHD (lactate dehydrogenase D)
- HERPUD1 (homocysteine inducible ER protein with ubiquitin like domain 1)
- LSM5 (LSM5 homolog, U6 small nuclear RNA and mRNA degradation associated)
- ACOT9 (acyl-CoA thioesterase 9)
- SOAT2 (sterol O-acyltransferase 2)
- CCNB2 (cyclin B2)
- DNM1L (dynamin 1L)
- GLOD4 (glyoxalase domain containing 4)
- CD320 (CD320 molecule)
- IARS2 (isoleucyl-tRNA synthetase 2, mitochondrial)
- HSPA1A (heat shock protein family A (Hsp70) member 1A)
- PRPF4 (pre-mRNA splicing tri-snRNP complex factor PRPF4)
- HAT1 (histone acetyltransferase 1)
- ALDOC (aldolase, fructose-bisphosphate C)
- TLR4 (toll like receptor 4)
- CRYZ (crystallin zeta)
- PSMG1 (proteasome assembly chaperone 1)
- NRIP1 (nuclear receptor interacting protein 1)
- DNAJA3 (DnaJ heat shock protein family (Hsp40) member A3)
- UBE2C (ubiquitin conjugating enzyme E2 C)
- TUBB6 (tubulin beta 6 class V)
- ITFG1 (integrin alpha FG-GAP repeat containing 1)
- TARBP1 (tRNA guanosine 2 -O-methyltransferase TARBP1)
- MSH6 (mutS homolog 6)
- SCAND1 (SCAN domain containing 1)
- PLK1 (polo like kinase 1)
- ENOPH1 (enolase-phosphatase 1)
- BNIP3L (BCL2 interacting protein 3 like)
- CDC20 (cell division cycle 20)
- THAP11 (THAP domain containing 11)
- ISOC1 (isochorismatase domain containing 1)
- RNF167 (ring finger protein 167)
- SCML1 (Scm polycomb group protein like 1)
- SLC35F2 (solute carrier family 35 member F2)
- CDPF1 (cysteine rich DPF motif domain containing 1)
- FDFT1 (farnesyl-diphosphate farnesyltransferase 1)
- PLEKHJ1 (pleckstrin homology domain containing J1)
- ACAA1 (acetyl-CoA acyltransferase 1)
- TFDP1 (transcription factor Dp-1)
- SCML2 (Scm polycomb group protein like 2)
- TLE1 (TLE family member 1, transcriptional corepressor)
- PSRC1 (proline and serine rich coiled-coil 1)
- PCP4 (Purkinje cell protein 4)
- TCEAL4 (transcription elongation factor A like 4)
- MRPL18 (mitochondrial ribosomal protein L18)

Set: CRCGN010_HEPG2_24H:A09
oxyquinoline 10.05 um perturbation at 24 h in HEPG2 (Carcinogenome)
